Organism: Homo sapiens
Source: Harmonizome dataset CMAP Signatures of Differentially Expressed Genes for Small Molecules
Set type: small molecule perturbation
Association: gene-small molecule associations by differential expression of gene following small molecule perturbation
Measurement: gene expression by microarray

Increased expression (96):
- FLOT1 (flotillin 1)
- PCSK6 (proprotein convertase subtilisin/kexin type 6)
- LOC100131532 (uncharacterized LOC100131532)
- RNF17 (ring finger protein 17)
- ZFP64 (ZFP64 zinc finger protein)
- XPNPEP1 (X-prolyl aminopeptidase 1)
- CALML3 (calmodulin like 3)
- OMD (osteomodulin)
- CACNA1D (calcium voltage-gated channel subunit alpha1 D)
- THBS1 (thrombospondin 1)
- PARP3 (poly(ADP-ribose) polymerase family member 3)
- FER1L4 (fer-1 like family member 4 (pseudogene))
- SIRT5 (sirtuin 5)
- RPL35A (ribosomal protein L35a)
- ZXDB (zinc finger X-linked duplicated B)
- TRIP6 (thyroid hormone receptor interactor 6)
- ADAMTS20 (ADAM metallopeptidase with thrombospondin type 1 motif 20)
- RAD52 (RAD52 DNA repair protein)
- BAZ2A (bromodomain adjacent to zinc finger domain 2A)
- IL36R (interleukin 36 receptor)
- MXRA8 (matrix remodeling associated 8)
- KIR2DL3 (killer cell immunoglobulin like receptor, two Ig domains and long cytoplasmic tail 3)
- ODAM (odontogenic, ameloblast associated)
- TCEAL2 (transcription elongation factor A like 2)
- MYRF (myelin regulatory factor)
- PARVA (parvin alpha)
- MAP2K5 (mitogen-activated protein kinase kinase 5)
- NDN (necdin, MAGE family member)
- CCL19 (C-C motif chemokine ligand 19)
- EPYC (epiphycan)
- RECQL5 (RecQ like helicase 5)
- MPPE1 (metallophosphoesterase 1)
- PAOX (polyamine oxidase)
- POM121L9P (POM121 transmembrane nucleoporin like 9, pseudogene)
- LLGL1 (LLGL scribble cell polarity complex component 1)
- INPP5B (inositol polyphosphate-5-phosphatase B)
- ACO2 (aconitase 2)
- C1orf54 (chromosome 1 open reading frame 54)
- SOX2 (SRY-box transcription factor 2)
- ARID5A (AT-rich interaction domain 5A)
- CLCF1 (cardiotrophin like cytokine factor 1)
- CEP41 (centrosomal protein 41)
- DRC3 (dynein regulatory complex subunit 3)
- TACSTD2 (tumor associated calcium signal transducer 2)
- CTIF (cap binding complex dependent translation initiation factor)
- MAFF (MAF bZIP transcription factor F)
- FGA (fibrinogen alpha chain)
- NR3C1 (nuclear receptor subfamily 3 group C member 1)
- EGFL6 (EGF like domain multiple 6)
- CHST5 (carbohydrate sulfotransferase 5)
- SLC1A1 (solute carrier family 1 member 1)
- EGR1 (early growth response 1)
- CSF1 (colony stimulating factor 1)
- PLD1 (phospholipase D1)
- TGM3 (transglutaminase 3)
- C10orf95 (chromosome 10 open reading frame 95)
- PPP1R37 (protein phosphatase 1 regulatory subunit 37)
- RASSF4 (Ras association domain family member 4)
- PLPPR1 (phospholipid phosphatase related 1)
- GPR18 (G protein-coupled receptor 18)
- POU3F4 (POU class 3 homeobox 4)
- HOXA10 (homeobox A10)
- NFKB2 (nuclear factor kappa B subunit 2)
- ARFGEF2 (ARF guanine nucleotide exchange factor 2)
- MAPK8IP1 (mitogen-activated protein kinase 8 interacting protein 1)
- PPARA (peroxisome proliferator activated receptor alpha)
- OPCML (opioid binding protein/cell adhesion molecule like)
- PIPOX (pipecolic acid and sarcosine oxidase)
- CYP3A5 (cytochrome P450 family 3 subfamily A member 5)
- ALDOB (aldolase, fructose-bisphosphate B)
- FAM13A (family with sequence similarity 13 member A)
- RAP1GAP (RAP1 GTPase activating protein)
- DOCK9 (dedicator of cytokinesis 9)
- EPX (eosinophil peroxidase)
- FSHB (follicle stimulating hormone subunit beta)
- LGALS8 (galectin 8)
- HTR4 (5-hydroxytryptamine receptor 4)
- ICAM1 (intercellular adhesion molecule 1)
- ART1 (ADP-ribosyltransferase 1)
- SLC15A1 (solute carrier family 15 member 1)
- LTC4S (leukotriene C4 synthase)
- BICDL1 (BICD family like cargo adaptor 1)
- NEU3 (neuraminidase 3)
- IQCE (IQ motif containing E)
- HSPB2 (heat shock protein family B (small) member 2)
- LMTK2 (lemur tail kinase 2)
- H3C11 (H3 clustered histone 11)
- RHEB (Ras homolog, mTORC1 binding)
- ALPG (alkaline phosphatase, germ cell)
- PDPN (podoplanin)
- CYP27A1 (cytochrome P450 family 27 subfamily A member 1)
- TAGLN3 (transgelin 3)
- EFR3B (EFR3 homolog B)
- MRTFA (myocardin related transcription factor A)
- DLK1 (delta like non-canonical Notch ligand 1)
- ACP3 (acid phosphatase 3)

Decreased expression (98):
- FFAR2 (free fatty acid receptor 2)
- ONECUT2 (one cut homeobox 2)
- SKI (SKI proto-oncogene)
- PDK1 (pyruvate dehydrogenase kinase 1)
- BCO1 (beta-carotene oxygenase 1)
- GLDC (glycine decarboxylase)
- ITGA3 (integrin subunit alpha 3)
- GIT1 (GIT ArfGAP 1)
- PPP1R9A (protein phosphatase 1 regulatory subunit 9A)
- RASL11B (RAS like family 11 member B)
- CEND1 (cell cycle exit and neuronal differentiation 1)
- PDE6B (phosphodiesterase 6B)
- RGL1 (ral guanine nucleotide dissociation stimulator like 1)
- RNF125 (ring finger protein 125)
- ATAD5 (ATPase family AAA domain containing 5)
- CNTN1 (contactin 1)
- MYL12A (myosin light chain 12A)
- QTGAL (queuosine-tRNA galactosyltransferase)
- RNF43 (ring finger protein 43)
- SLC9A2 (solute carrier family 9 member A2)
- RPL13P5 (ribosomal protein L13 pseudogene 5)
- BAHCC1 (BAH domain and coiled-coil containing 1)
- H1-3 (H1.3 linker histone, cluster member)
- ONECUT1 (one cut homeobox 1)
- DAGLA (diacylglycerol lipase alpha)
- RGS2 (regulator of G protein signaling 2)
- CTRL (chymotrypsin like)
- S100A2 (S100 calcium binding protein A2)
- SULT1B1 (sulfotransferase family 1B member 1)
- ERN2 (endoplasmic reticulum to nucleus signaling 2)
- APOLD1 (apolipoprotein L domain containing 1)
- TRAPPC14 (trafficking protein particle complex subunit 14)
- CCDC71 (coiled-coil domain containing 71)
- FGD1 (FYVE, RhoGEF and PH domain containing 1)
- CD83 (CD83 molecule)
- KPNA5 (karyopherin subunit alpha 5)
- HOXC8 (homeobox C8)
- CACNA1H (calcium voltage-gated channel subunit alpha1 H)
- DOK5 (docking protein 5)
- TAB1 (TGF-beta activated kinase 1 (MAP3K7) binding protein 1)
- SNTA1 (syntrophin alpha 1)
- RAD54L2 (RAD54 like 2)
- CXADR (CXADR cell adhesion molecule)
- MMP17 (matrix metallopeptidase 17)
- RAPGEFL1 (Rap guanine nucleotide exchange factor like 1)
- DEPDC5 (DEP domain containing 5, GATOR1 subcomplex subunit)
- PLCD1 (phospholipase C delta 1)
- ZNF721 (zinc finger protein 721)
- CRIP1 (cysteine rich protein 1)
- SLC38A12 (solute carrier family 38 member 12)
- CAPN15 (calpain 15)
- PLEKHA2 (pleckstrin homology domain containing A2)
- ZFHX4 (zinc finger homeobox 4)
- FADS2 (fatty acid desaturase 2)
- NPY4R (neuropeptide Y receptor Y4)
- LAMP3 (lysosome associated membrane protein 3)
- MAST3 (microtubule associated serine/threonine kinase 3)
- PADI1 (peptidyl arginine deiminase 1)
- ARHGEF26 (Rho guanine nucleotide exchange factor 26)
- ZNF747 (zinc finger protein 747)
- POMT2 (protein O-mannosyltransferase 2)
- RNF208 (ring finger protein 208)
- TNRC6B (trinucleotide repeat containing adaptor 6B)
- VPS9D1 (VPS9 domain containing 1)
- RAB36 (RAB36, member RAS oncogene family)
- NEURL1 (neuralized E3 ubiquitin protein ligase 1)
- SLC2A9 (solute carrier family 2 member 9)
- GNG7 (G protein subunit gamma 7)
- ATP8B2 (ATPase phospholipid transporting 8B2)
- GSTT4 (glutathione S-transferase theta 4)
- ZSCAN2 (zinc finger and SCAN domain containing 2)
- TUBA3C (tubulin alpha 3c)
- PLA2G3 (phospholipase A2 group III)
- IL12RB1 (interleukin 12 receptor subunit beta 1)
- SLC7A7 (solute carrier family 7 member 7)
- CFAP70 (cilia and flagella associated protein 70)
- EPHX2 (epoxide hydrolase 2)
- NLRX1 (NLR family member X1)
- SERPINE2 (serpin family E member 2)
- LYRM9 (LYR motif containing 9)
- INKA2 (inka box actin regulator 2)
- GADD45G (growth arrest and DNA damage inducible gamma)
- PCDHA5 (protocadherin alpha 5)
- SERPINF1 (serpin family F member 1)
- ZNF276 (zinc finger protein 276)
- CLSPN (claspin)
- GUSBP3 (GUSB pseudogene 3)
- PTGER2 (prostaglandin E receptor 2)
- TARP (TCR gamma alternate reading frame protein)
- MDM4 (MDM4 regulator of p53)
- RPAP1 (RNA polymerase II associated protein 1)
- PACS1 (phosphofurin acidic cluster sorting protein 1)
- CLGN (calmegin)
- HDAC7 (histone deacetylase 7)
- CDH10 (cadherin 10)
- USB1 (U6 snRNA biogenesis phosphodiesterase 1)
- RELB (RELB proto-oncogene, NF-kB subunit)
- POLL (DNA polymerase lambda)

Set: ketoprofen-3626
